# GPR151 M617

Organism: Homo sapiens
Source: Enrichr library LINCS L1000 Chem Pert Consensus Sigs
Set type: genes differentially expressed after treatment with a drug or compound
Resource: https://maayanlab.cloud/sigcom-lincs/#/Download

Up-regulated or higher (247):
ACTG2, AGPAT5, AK4, AKAP12, ALCAM, ALDH1A3, ALDH2, ANPEP, ANXA4, APIP, APRT, ARHGAP29, ARMCX2, ARMCX5, ASPH, ASPN, ATF5, ATP9A, BNC2, BTG2, CADPS2, CALML5, CAPZA2, CCL19, CCN2,
CCT6A, CD38, CD40, CD79A, CD79B, CDC20, CDC45, CEBPD, CHFR, CHRDL1, CILP, CNOT4, COBLL1, COL10A1, COL11A1, COLEC12, COMP, COTL1, COX17, CRYAB, CXCL1, CXCL13, CXCL14, CXCL5, CXCL6,
CXCL9, CYB5A, CYFIP2, DCK, DCLK1, DIPK1A, DPYSL3, DSCC1, DUOX2, DUSP10, EEF1A2, EFHD2, EGR2, EIF5, ENO3, ENOPH1, ETV1, F2RL1, FABP7, FAM13A, FAM216A, FAM3C, FBXO21, FTSJ1, FXYD6,
FZD6, FZD7, GALNT1, GFRA1, GLS, GPNMB, GSPT2, GTF3A, GTPBP8, GUCY1A1, GULP1, HHEX, HNMT, HOPX, HSPG2, IFRD2, IGLL1, IL13RA1, IL18, INSIG2, JUP, KAZN, KCNJ16, KRT19, LAPTM4B,
LGALS2, LRP8, LRRC15, LUM, LYN, LYPLA1, MAFB, MAGEA12, MAGEA4, MAGEH1, MALL, MAP2K5, MBD2, MCM7, MCTS1, MCUB, MDFIC, ME2, MET, MFAP5, MICAL2, MICU2, MRPL23, MRPL4, MRPL57,
MT1E, MT1G, MT1H, MT1X, MT2A, NAP1L2, NBEA, NID2, NNMT, NOVA1, NPEPL1, NPR3, NPY1R, NR1D2, NRIP1, NUDT11, NVL, NXN, ORC1, PARVA, PBK, PCSK2, PDE8B, PDGFC, PDLIM2,
PDLIM3, PFKP, PFN2, PGF, PHKA1, PIN1, PKIG, PLA2G1B, PLOD2, PLS3, PNP, POLE2, POLR2L, POLR3G, PPP1R14B, PRDX4, PRKCH, PRMT3, PROM1, PSD3, PSMA1, PTPRN2, PWP1, PXDN, PXN,
RAB13, RAB21, RAB33A, RAI14, RAP2A, RBM3, RBP1, RBPMS, RFC3, RFC5, RHOB, RNASE1, RNF144A, RPS4Y1, RTN2, S100A10, S100A12, SCUBE2, SELL, SFTPB, SHROOM2, SLAMF7, SLC1A1, SLC25A13, SLC25A15,
SLC27A3, SLC4A4, SMAP1, SMCO4, SOX11, SQOR, ST8SIA1, STK26, STK32B, STK39, SYBU, SYT17, TBC1D9B, TCEAL9, TCL1A, TCTA, TFAP2C, TFPI, TGDS, TIMM17B, TM4SF1, TMEM106B, TMEM123, TMEM243, TNFAIP6,
TNFSF4, TOMM40, TPD52, TPM2, TRIB3, TSPAN13, TSPAN4, TTN, TXNDC9, TXNL4A, UCP2, UGP2, VCAM1, WDR1, WT1, WWTR1, XPNPEP1, ZMYM2, ZNF148, ZNF395, ZNF512B, ZNF706

Down-regulated or lower (247):
PLAT, ATP2B4, ALDH6A1, PLLP, TSC22D3, EMX2, S100P, NBPF10, AKR1C3, IFI44L, PTPRO, EIF2S3, AREG, PKP4, DACH1, RREB1, BAMBI, FST, CASP2, LIPA, TNFRSF11B, TPBG, GRN, OAS3, ALDOB,
CHSY1, SCD, BDH2, HACD3, TKTL1, AGR2, GAS6, RUNX1, TRIM29, MUC16, GANAB, FADS2, MAP2K6, GCA, STAT2, TCN1, PLIN3, IFIT3, SERPINE2, COL15A1, YIPF5, DKK3, PCK1, ITGB4, MAN2A1,
GATM, SAR1A, SLC1A4, CCN3, CLU, OGFOD1, PLSCR1, RTP4, GSTK1, FKBP5, PMAIP1, ACSL5, LAPTM5, FZD2, CANT1, KLF5, TFF3, LAPTM4A, UPK1A, XAF1, LGALS1, NUSAP1, TMBIM6, ASRGL1, SCGB2A2,
GOT1, MEF2C, RRP12, SCGB2A1, ALAD, MDK, FBN2, UPK1B, APOBEC3G, CDO1, WFDC1, HOXC6, LRRC17, CGGBP1, MGP, COPS7A, HLA-B, S100A2, IPO13, F3, RNASE3, CTNNAL1, CYBRD1, GNA15, SLC39A6,
ASS1, MAMLD1, LTF, AZU1, EPHB2, CEACAM1, FBXO7, NRN1, APOL6, HLA-A, INAVA, RGS2, IFIH1, TACSTD2, ADAR, LTBP1, CX3CR1, PDZK1, TXNIP, ARG1, SOX9, NSDHL, MBOAT7, NEO1, RPL39L,
MSRB2, SLC7A11, IFI27, ABCG1, DLG5, IFIT1, CEBPG, RNASE2, PATZ1, LEF1, SSR1, CDK5RAP3, SAT1, INTS7, ZNF592, ISG15, B2M, LAMB3, BSG, ARHGAP26, SERPINA1, SHC1, EEF1D, UBE3C, TGFBR3,
TLE4, C1R, RBP4, TFF1, ESR1, HIP1, TUBB2A, IFITM2, SLC30A1, TLE1, LGALS3BP, UGT2B28, ERG28, IRF9, CAPRIN2, DHRS7B, IFITM1, RBM34, HAL, FCGRT, PODXL, MYRF, TNFRSF10B, PLPP2, ALDH1A2,
CES1, BASP1, OPN3, ABCB6, PBXIP1, IFIT2, PCK2, LARP6, GLUL, CSTA, LPGAT1, SPRY2, CDKN2A, SPAG4, AGT, ANO10, GALNT6, AQP3, SLC5A6, UGT2B4, DNM1L, KAT6A, MSLN, FOSL2, OAS1,
FOSB, ALDH3A2, CRYBG1, CARD8, ALDH8A1, HTRA1, ZKSCAN1, IFI6, DKK1, USP7, UBE2L6, MEIS1, SNAI2, OASL, ADH5, MFAP3L, PTPN22, CDC42EP3, IFI44, PIGB, SLC47A1, ZC3H11A, IGFBP5, OAS2, NR2F1,
SCGB1D2, MKNK2, PRTN3, KRT5, LYST, RORA, FH, HSPA5, ALOX5AP, NEDD9, TNFAIP3, HERC5, MX1, PRSS21, SERPINB2, CTSG, ARAP2, MTMR3, AKR1C2, SERPINB5, CDH1, CYP4F3
